# Sulfisoxazole_NCI-H2030

Organism: Homo sapiens
Source: Harmonizome dataset Tahoe Therapeutics Tahoe 100M Perturbation Atlas
Set type: drug perturbation
Association: gene-drug perturbation associations by differential expression of gene following drug perturbation
Measurement: gene expression by RNA-seq

Sulfisoxazole perturbation in NCI-H2030 cell line (Tahoe Therapeutics)

Increased expression (100):
AKAP12, GRAMD1B, MT2A, PM20D1, ELL2, TM4SF1, RPL4, FAM107B, ERO1A, RBM39, DOCK5, PRRC2C, WWOX, ZSWIM6, SMOC1, TPM3, SPTBN1, BASP1, ERRFI1, ITGA2, STC1, SAMD4A, DSE, HNRNPA1, UBASH3B,
EXT1, TFPI, MACF1, NAP1L1, SOX4, RPS18, EZR, MYH9, HLA-A, ANGPTL4, ATXN1, BMP6, HLA-B, INHBA, AXL, NRG1, CALM1, NDRG1, NR4A2, CALM2, RB1CC1, SUPT6H, RABGEF1, EPAS1, SRRM2,
DSPP, GOLGB1, GBE1, PRELID2, SIPA1L1, CD44, HSP90AB1, PDE4D, USP53, PHLDB2, PABPN1, CFLAR, CHD1, ABTB2, MED13, DNAJC1, TCIM, ENO1, ZNRF1, TBC1D8, OGA, MYO10, ITGA6, NR4A3, TPR,
PPFIBP1, EIF4H, CSNK1A1, CALR, KTN1, SMURF2, CYP24A1, NPC1, ZFC3H1, BMERB1, CEMIP, IRAK2, AKAP13, AKT3, ATP2B1, TIMP1, B2M, USP47, PRRC2A, PMEPA1, NEMF, TERF2IP, RPS8, UBE2E2, CHMP1B

Decreased expression (100):
- ROBO2 (roundabout guidance receptor 2)
- GAPDH (glyceraldehyde-3-phosphate dehydrogenase)
- TXNRD1 (thioredoxin reductase 1)
- IGF2 (insulin like growth factor 2)
- TMSB10 (thymosin beta 10)
- FTL (ferritin light chain)
- ACTG1 (actin gamma 1)
- HSP90AA1 (heat shock protein 90 alpha family class A member 1)
- EGR1 (early growth response 1)
- ERBIN (erbb2 interacting protein)
- MKLN1 (muskelin 1)
- POTEF (POTE ankyrin domain family member F)
- WDR43 (WD repeat domain 43)
- FTH1 (ferritin heavy chain 1)
- THSD4 (thrombospondin type 1 domain containing 4)
- RPS4Y1 (ribosomal protein S4 Y-linked 1)
- PTK2 (protein tyrosine kinase 2)
- TFPI2 (tissue factor pathway inhibitor 2)
- PABPC1 (poly(A) binding protein cytoplasmic 1)
- RASAL2 (RAS protein activator like 2)
- SLC7A11 (solute carrier family 7 member 11)
- AK1 (adenylate kinase 1)
- PTP4A1 (protein tyrosine phosphatase 4A1)
- ITGB1 (integrin subunit beta 1)
- RHOA (ras homolog family member A)
- LDHA (lactate dehydrogenase A)
- CNOT1 (CCR4-NOT transcription complex subunit 1)
- MAML3 (mastermind like transcriptional coactivator 3)
- AHNAK (AHNAK nucleoprotein)
- CSGALNACT1 (chondroitin sulfate N-acetylgalactosaminyltransferase 1)
- GNB1 (G protein subunit beta 1)
- CYRIB (CYFIP related Rac1 interactor B)
- CITED2 (Cbp/p300 interacting transactivator with ED-rich tail 2)
- ANKRD28 (ankyrin repeat domain 28)
- HNRNPC (heterogeneous nuclear ribonucleoprotein C)
- SRGAP1 (SLIT-ROBO Rho GTPase activating protein 1)
- EFNA5 (ephrin A5)
- PARD3 (par-3 family cell polarity regulator)
- RERE (arginine-glutamic acid dipeptide repeats)
- TTC28 (tetratricopeptide repeat domain 28)
- HDAC9 (histone deacetylase 9)
- PDIA3 (protein disulfide isomerase family A member 3)
- ATP5F1B (ATP synthase F1 subunit beta)
- HSPA5 (heat shock protein family A (Hsp70) member 5)
- BICC1 (BicC family RNA binding protein 1)
- HNRNPA2B1 (heterogeneous nuclear ribonucleoprotein A2/B1)
- KCNQ5 (potassium voltage-gated channel subfamily Q member 5)
- BABAM2 (BRISC and BRCA1 A complex member 2)
- P4HB (prolyl 4-hydroxylase subunit beta)
- ARID2 (AT-rich interaction domain 2)
- IER3 (immediate early response 3)
- POLR2A (RNA polymerase II subunit A)
- LRPPRC (leucine rich pentatricopeptide repeat containing)
- WTAP (WT1 associated protein)
- MAP1LC3B (microtubule associated protein 1 light chain 3 beta)
- USP3 (ubiquitin specific peptidase 3)
- PFN1 (profilin 1)
- DENND4A (DENN domain containing 4A)
- KYNU (kynureninase)
- PKM (pyruvate kinase M1/2)
- FGB (fibrinogen beta chain)
- ACACA (acetyl-CoA carboxylase alpha)
- SEMA3A (semaphorin 3A)
- ADGRG6 (adhesion G protein-coupled receptor G6)
- NEGR1 (neuronal growth regulator 1)
- TPD52 (tumor protein D52)
- PHLDA1 (pleckstrin homology like domain family A member 1)
- UTRN (utrophin)
- RAB1A (RAB1A, member RAS oncogene family)
- MAP4K5 (mitogen-activated protein kinase kinase kinase kinase 5)
- GPRC5A (G protein-coupled receptor class C group 5 member A)
- RHEB (Ras homolog, mTORC1 binding)
- ECT2 (epithelial cell transforming 2)
- ZBTB20 (zinc finger and BTB domain containing 20)
- INPP4B (inositol polyphosphate-4-phosphatase type II B)
- NAV3 (neuron navigator 3)
- CCNL1 (cyclin L1)
- ZC3HAV1 (zinc finger CCCH-type containing, antiviral 1)
- BMPR1B (bone morphogenetic protein receptor type 1B)
- MTHFD1L (methylenetetrahydrofolate dehydrogenase (NADP+ dependent) 1 like)
- FBXO11 (F-box protein 11)
- TNRC6B (trinucleotide repeat containing adaptor 6B)
- CYP1B1 (cytochrome P450 family 1 subfamily B member 1)
- PAWR (pro-apoptotic WT1 regulator)
- HMGCS1 (3-hydroxy-3-methylglutaryl-CoA synthase 1)
- TBC1D5 (TBC1 domain family member 5)
- TPM4 (tropomyosin 4)
- CAVIN1 (caveolae associated protein 1)
- RAD21 (RAD21 cohesin complex component)
- ANXA2 (annexin A2)
- NCOA7 (nuclear receptor coactivator 7)
- RCC1 (regulator of chromosome condensation 1)
- RICTOR (RPTOR independent companion of MTOR complex 2)
- ACTR3 (actin related protein 3)
- XRCC5 (X-ray repair cross complementing 5)
- TMED10 (transmembrane p24 trafficking protein 10)
- MBNL1 (muscleblind like splicing regulator 1)
- GLG1 (golgi glycoprotein 1)
- IGFBP4 (insulin like growth factor binding protein 4)
- HMGA1 (high mobility group AT-hook 1)
